BRD-K94012289_OSI-027_MCF7_3_h_1.11_um
Homo sapiens, Harmonizome dataset LINCS L1000 CMAP Signatures of Differentially Expressed Genes for Small Molecules

Set type: small molecule perturbation
Association: gene-small molecule associations by differential expression of gene following small molecule perturbation
Measurement: gene expression by L1000 assay

Increased expression (31):
1060P11.3, ALDH1A3, C5, CCND2, CFD, CLEC2B, COL4A5, DAPK1, DDX3Y, DLK1, EIF1AY, FKBP11, FLNA, GOLM1, GPM6B, HBP1, MAN2B1, MTSS1, NPTX2, PBX3, PLA2G2A, PRKAR2B, PSD3, RPS4Y1, SCUBE2,
SLC26A2, STAT3, TFAP2A, TMEM45A, TPD52, TXNIP

Decreased expression (24):
- AQP1 (aquaporin 1 (Colton blood group))
- SLC6A14 (solute carrier family 6 member 14)
- PRKD3 (protein kinase D3)
- IFIT1 (interferon induced protein with tetratricopeptide repeats 1)
- COL3A1 (collagen type III alpha 1 chain)
- TNFRSF11B (TNF receptor superfamily member 11b)
- HOXC6 (homeobox C6)
- SERPINA1 (serpin family A member 1)
- PHLDA1 (pleckstrin homology like domain family A member 1)
- MMP7 (matrix metallopeptidase 7)
- KYNU (kynureninase)
- IDO1 (indoleamine 2,3-dioxygenase 1)
- SNAP25 (synaptosome associated protein 25)
- ISG15 (ISG15 ubiquitin like modifier)
- GBP1 (guanylate binding protein 1)
- CDC25A (cell division cycle 25A)
- TOR1A (torsin family 1 member A)
- FOLR1 (folate receptor alpha)
- ADO (2-aminoethanethiol dioxygenase)
- LAMP3 (lysosome associated membrane protein 3)
- TCFL5 (transcription factor like 5)
- HSPA1A (heat shock protein family A (Hsp70) member 1A)
- IFI44L (interferon induced protein 44 like)
- HBB (hemoglobin subunit beta)
